Organism: Homo sapiens
Source: Enrichr library LINCS L1000 Chem Pert
Set type: genes differentially expressed after treatment with a drug or compound
Resource: https://clue.io/

Up-regulated or higher (39):
AAGAB, ABI2, ARF6, ATRAID, BCKDHB, CCND2, CDC16, CDK1, CHML, CSK, CTNNAL1, CTSL, CXCR4, DYNLT3, IFT122, IGF1R, ITGA2, ITGBL1, KCNQ2, LZTS1, MDN1, MEAK7, MPZL1, OGFRL1, PLIN3,
PPFIBP1, PPIA, PROM1, PSMD10, PTN, TALDO1, TANC2, TAPBPL, TBC1D1, TCP10L, TG, UBR7, WASHC3, ZNF468

Down-regulated or lower (30):
ABHD2, ATXN10, C2, CASP1, CCDC33, CCL18, CD6, CDADC1, CDC14B, CGREF1, CHCHD7, CHKA, COPE, CORO1A, DCAF8, DCP1A, DPY19L2P2, ENPP1, FAM135A, FGA, GRID2, IDS, NALF2, NOP14-AS1, OXA1L,
PIN1, RAI14, TIMCC, TMEM230, VAT1

Gene set: CPC006 HEPG2 6H-BRD-K73319509-40.0
